# CPC006 VCAP 24H-emetine dihydrochloride hydrate (74)-0.63

Organism: Homo sapiens
Source: Enrichr library LINCS L1000 Chem Pert
Set type: genes differentially expressed after treatment with a drug or compound
Resource: https://clue.io/

Up-regulated or higher (72):
- AASS (aminoadipate-semialdehyde synthase)
- ABCF1 (ATP binding cassette subfamily F member 1)
- AGFG1 (ArfGAP with FG repeats 1)
- AKAP10 (A-kinase anchoring protein 10)
- AKR1C3 (aldo-keto reductase family 1 member C3)
- AKT1 (AKT serine/threonine kinase 1)
- APOE (apolipoprotein E)
- ATP5MJ (ATP synthase membrane subunit j)
- BABAM2 (BRISC and BRCA1 A complex member 2)
- BAG4 (BAG cochaperone 4)
- BET1 (Bet1 golgi vesicular membrane trafficking protein)
- BNIP3L (BCL2 interacting protein 3 like)
- BTC (betacellulin)
- CAPRIN1 (cell cycle associated protein 1)
- CASKIN2 (CASK interacting protein 2)
- CASP6 (caspase 6)
- CCL5 (C-C motif chemokine ligand 5)
- CCN2 (cellular communication network factor 2)
- CCND3 (cyclin D3)
- CCNL1 (cyclin L1)
- CD27 (CD27 molecule)
- CDC73 (cell division cycle 73)
- CDKN2D (cyclin dependent kinase inhibitor 2D)
- CENPM (centromere protein M)
- COBL (cordon-bleu WH2 repeat protein)
- COCH (cochlin)
- COPB1 (coat protein complex I subunit beta 1)
- COPS7A (COP9 signalosome subunit 7A)
- CRHR2 (corticotropin releasing hormone receptor 2)
- CTBS (chitobiase)
- CTNND1 (catenin delta 1)
- DNAJC24 (DnaJ heat shock protein family (Hsp40) member C24)
- EGF (epidermal growth factor)
- EHD1 (EH domain containing 1)
- EHMT1 (euchromatic histone lysine methyltransferase 1)
- EIF2D (eukaryotic translation initiation factor 2D)
- FBXO9 (F-box protein 9)
- FMO2 (flavin containing dimethylaniline monoxygenase 2)
- GABRE (gamma-aminobutyric acid type A receptor subunit epsilon)
- GALNT1 (polypeptide N-acetylgalactosaminyltransferase 1)
- GOLGA2 (golgin A2)
- GYG2 (glycogenin 2)
- H4C4 (H4 clustered histone 4)
- HADHB (hydroxyacyl-CoA dehydrogenase trifunctional multienzyme complex subunit beta)
- HERC6 (HECT and RLD domain containing E3 ubiquitin protein ligase family member 6)
- HOMER2 (homer scaffold protein 2)
- HOXA10 (homeobox A10)
- HS3ST1 (heparan sulfate-glucosamine 3-sulfotransferase 1)
- HSP90AB1 (heat shock protein 90 alpha family class B member 1)
- INHBE (inhibin subunit beta E)
- KCNJ12 (potassium inwardly rectifying channel subfamily J member 12)
- KCNJ5 (potassium inwardly rectifying channel subfamily J member 5)
- KCNK1 (potassium two pore domain channel subfamily K member 1)
- KIT (KIT proto-oncogene, receptor tyrosine kinase)
- LIPA (lipase A, lysosomal acid type)
- LPGAT1 (lysophosphatidylglycerol acyltransferase 1)
- LSM5 (LSM5 homolog, U6 small nuclear RNA and mRNA degradation associated)
- MAP3K4 (mitogen-activated protein kinase kinase kinase 4)
- NNT (nicotinamide nucleotide transhydrogenase)
- NUBP2 (NUBP iron-sulfur cluster assembly factor 2, cytosolic)
- PAK4 (p21 (RAC1) activated kinase 4)
- POU3F2 (POU class 3 homeobox 2)
- PPAN (peter pan homolog)
- PPARG (peroxisome proliferator activated receptor gamma)
- PRKCQ (protein kinase C theta)
- PRR7 (proline rich 7, synaptic)
- REX1BD (required for excision 1-B domain containing)
- SESN1 (sestrin 1)
- SHB (SH2 domain containing adaptor protein B)
- SPR (sepiapterin reductase)
- TIMP2 (TIMP metallopeptidase inhibitor 2)
- XPO7 (exportin 7)

Down-regulated or lower (70):
- AAGAB (alpha and gamma adaptin binding protein)
- ABI2 (abl interactor 2)
- ABR (ABR activator of RhoGEF and GTPase)
- ACBD3 (acyl-CoA binding domain containing 3)
- ADAM5 (ADAM metallopeptidase domain 5 (pseudogene))
- ADK (adenosine kinase)
- ADRA1A (adrenoceptor alpha 1A)
- ADSS2 (adenylosuccinate synthase 2)
- ALPG (alkaline phosphatase, germ cell)
- AMD1 (adenosylmethionine decarboxylase 1)
- ANK2 (ankyrin 2)
- ANKRD12 (ankyrin repeat domain 12)
- ANKRD2 (ankyrin repeat domain 2)
- APBB2 (amyloid beta precursor protein binding family B member 2)
- APOE (apolipoprotein E)
- APOOL (apolipoprotein O like)
- ARL6IP1 (ARL6 interacting reticulophagy regulator 1)
- BAHCC1 (BAH domain and coiled-coil containing 1)
- BATF (basic leucine zipper ATF-like transcription factor)
- BCL6 (BCL6 transcription repressor)
- BRD3OS (BRD3 opposite strand)
- C1orf56 (chromosome 1 open reading frame 56)
- C5 (complement C5)
- CASP1 (caspase 1)
- CBFA2T2 (CBFA2/RUNX1 partner transcriptional co-repressor 2)
- CD3E (CD3 epsilon subunit of T-cell receptor complex)
- CLSTN1 (calsyntenin 1)
- COPS7B (COP9 signalosome subunit 7B)
- COPS8 (COP9 signalosome subunit 8)
- CRYBB1 (crystallin beta B1)
- CTDP1 (CTD phosphatase 1)
- DLGAP4 (DLG associated protein 4)
- DNAJB4 (DnaJ heat shock protein family (Hsp40) member B4)
- DOCK6 (dedicator of cytokinesis 6)
- DSG2 (desmoglein 2)
- EFCAB14 (EF-hand calcium binding domain 14)
- EPN2 (epsin 2)
- FEZ2 (fasciculation and elongation protein zeta 2)
- GABRG2 (gamma-aminobutyric acid type A receptor subunit gamma2)
- GPR12 (G protein-coupled receptor 12)
- GYG1 (glycogenin 1)
- IGFALS (insulin like growth factor binding protein acid labile subunit)
- IL22RA1 (interleukin 22 receptor subunit alpha 1)
- ITM2B (integral membrane protein 2B)
- KAT7 (lysine acetyltransferase 7)
- KHDRBS3 (KH RNA binding domain containing, signal transduction associated 3)
- L1CAM (L1 cell adhesion molecule)
- LAMC3 (laminin subunit gamma 3)
- LAMP1 (lysosome associated membrane protein 1)
- LDOC1 (LDOC1 regulator of NFKB signaling)
- ME2 (malic enzyme 2)
- MEAK7 (MTOR associated protein MEAK7)
- MOCS2 (molybdenum cofactor synthesis 2)
- NOTCH1 (notch receptor 1)
- NOX1 (NADPH oxidase 1)
- NPEPL1 (aminopeptidase like 1)
- OR10J1 (olfactory receptor family 10 subfamily J member 1)
- PKLR (pyruvate kinase L/R)
- PTGER4 (prostaglandin E receptor 4)
- REEP4 (receptor accessory protein 4)
- RPA1 (replication protein A1)
- RREB1 (ras responsive element binding protein 1)
- SGF29 (SAGA complex associated factor 29)
- SUB1 (SUB1 regulator of transcription)
- TAPBPL (TAP binding protein like)
- TFDP1 (transcription factor Dp-1)
- TFDP2 (transcription factor Dp-2)
- TM4SF1 (transmembrane 4 L six family member 1)
- TRAM2 (translocation associated membrane protein 2)
- WDR26 (WD repeat domain 26)
